Gene list: CPC012 HCC515 6H-BRD-K49403449-10.0
Species: Homo sapiens
Database: Enrichr library LINCS L1000 Chem Pert
Set type: genes differentially expressed after treatment with a drug or compound
Resource: https://clue.io/

Up-regulated or higher (26):
- AANAT (aralkylamine N-acetyltransferase)
- ALMS1 (ALMS1 centrosome and basal body associated protein)
- ARID4B (AT-rich interaction domain 4B)
- BTF3P11 (basic transcription factor 3 pseudogene 11)
- CEP76 (centrosomal protein 76)
- CFAP68 (cilia and flagella associated protein 68)
- CNNM3 (cyclin and CBS domain divalent metal cation transport mediator 3)
- DKFZP434A062 (uncharacterized LOC26102)
- FPGS (folylpolyglutamate synthase)
- HEATR1 (HEAT repeat containing 1)
- HEXIM1 (HEXIM P-TEFb complex subunit 1)
- HIP1R (huntingtin interacting protein 1 related)
- HNRNPH2 (heterogeneous nuclear ribonucleoprotein H2)
- IDH1 (isocitrate dehydrogenase (NADP(+)) 1)
- KARS1 (lysyl-tRNA synthetase 1)
- KDM4A (lysine demethylase 4A)
- KRT84 (keratin 84)
- MGRN1 (mahogunin ring finger 1)
- P2RY2 (purinergic receptor P2Y2)
- PTMA (prothymosin alpha)
- PWP1 (PWP1 homolog, endonuclein)
- RPAP1 (RNA polymerase II associated protein 1)
- SYT11 (synaptotagmin 11)
- TRPM3 (transient receptor potential cation channel subfamily M member 3)
- TWF2 (twinfilin actin binding protein 2)
- UCP3 (uncoupling protein 3)

Down-regulated or lower (38):
ACO2, ADCK2, API5, ARID1A, ARRB2, ATP6V0A2, ATP6V0E2, BBS4, BTNL2, CD58, CHD7, CHKA, CIB2, CNTNAP1, COPZ2, CSN1S1, CTDP1, CXXC1, DKC1, DUSP4, GPATCH8, GTSE1, HCG4, IGFBP1, ITIH4,
KIF5C, OR7C1, PPID, PRKAR1B, PRLH, PTPN13, SIKE1, SLC25A16, ZBTB35, ZNF232, ZNF813, ZNF816, ZNF862
